Organism: Homo sapiens
Source: Enrichr library LINCS L1000 Chem Pert
Set type: genes differentially expressed after treatment with a drug or compound
Resource: https://clue.io/

Up-regulated or higher (42):
- CALM1 (calmodulin 1)
- DPM2 (dolichyl-phosphate mannosyltransferase subunit 2, regulatory)
- GNL3L (G protein nucleolar 3 like)
- CASP6 (caspase 6)
- CDH10 (cadherin 10)
- ADD3 (adducin 3)
- BAIAP2 (BAR/IMD domain containing adaptor protein 2)
- CEP104 (centrosomal protein 104)
- BLNK (B cell linker)
- SUGCT (succinyl-CoA:glutarate-CoA transferase)
- RASL12 (RAS like family 12)
- DYRK2 (dual specificity tyrosine phosphorylation regulated kinase 2)
- PNP (purine nucleoside phosphorylase)
- GOLGA2 (golgin A2)
- ACO2 (aconitase 2)
- FASTKD2 (FASTK mitochondrial RNA regulator 2)
- KLF3-AS1 (KLF3 antisense RNA 1)
- TAF1A (TATA-box binding protein associated factor, RNA polymerase I subunit A)
- LINC03124 (long independently transcribed non-coding RNA 3124)
- CNTN5 (contactin 5)
- BUB1 (BUB1 mitotic checkpoint serine/threonine kinase)
- APOE (apolipoprotein E)
- NR5A2 (nuclear receptor subfamily 5 group A member 2)
- HSPH1 (heat shock protein family H (Hsp110) member 1)
- ETV2 (ETS variant transcription factor 2)
- AK2 (adenylate kinase 2)
- ADA (adenosine deaminase)
- RNF34 (ring finger protein 34)
- DUSP22 (dual specificity phosphatase 22)
- ADH5 (alcohol dehydrogenase 5 (class III), chi polypeptide)
- FOXC1 (forkhead box C1)
- CDKN1C (cyclin dependent kinase inhibitor 1C)
- ELF5 (E74 like ETS transcription factor 5)
- IGHM (immunoglobulin heavy constant mu)
- GZMK (granzyme K)
- MELK (maternal embryonic leucine zipper kinase)
- GPR37 (G protein-coupled receptor 37)
- C6orf62 (chromosome 6 open reading frame 62)
- CEP57 (centrosomal protein 57)
- INVS (inversin)
- RAD50 (RAD50 double strand break repair protein)
- EI24 (EI24 autophagy associated transmembrane protein)

Down-regulated or lower (58):
- GFI1B (growth factor independent 1B transcriptional repressor)
- APOOL (apolipoprotein O like)
- RFC2 (replication factor C subunit 2)
- BCAR3 (BCAR3 adaptor protein, NSP family member)
- RPA1 (replication protein A1)
- ASTN1 (astrotactin 1)
- ARHGAP26 (Rho GTPase activating protein 26)
- ZC2HC1C (zinc finger C2HC-type containing 1C)
- SPICE1 (spindle and centriole associated protein 1)
- HNRNPC (heterogeneous nuclear ribonucleoprotein C)
- ATP6V1D (ATPase H+ transporting V1 subunit D)
- GABRG2 (gamma-aminobutyric acid type A receptor subunit gamma2)
- ARMC8 (armadillo repeat containing 8)
- ASNS (asparagine synthetase (glutamine-hydrolyzing))
- ACTA1 (actin alpha 1, skeletal muscle)
- ATP6V0A1 (ATPase H+ transporting V0 subunit a1)
- ARL1 (ARF like GTPase 1)
- CDC16 (cell division cycle 16)
- ANKRD12 (ankyrin repeat domain 12)
- TRAM2 (translocation associated membrane protein 2)
- CNOT4 (CCR4-NOT transcription complex subunit 4)
- ALOX12 (arachidonate 12-lipoxygenase, 12S type)
- SACK1E (scaffolding CK1 anchoring protein E)
- ADCY1 (adenylate cyclase 1)
- FXYD3 (FXYD domain containing ion transport regulator 3)
- DBN1 (drebrin 1)
- GFRA3 (GDNF family receptor alpha 3)
- NPEPL1 (aminopeptidase like 1)
- NR4A2 (nuclear receptor subfamily 4 group A member 2)
- STAT5B (signal transducer and activator of transcription 5B)
- PTPN21 (protein tyrosine phosphatase non-receptor type 21)
- GK (glycerol kinase)
- ATOX1 (antioxidant 1 copper chaperone)
- PTPRC (protein tyrosine phosphatase receptor type C)
- EIF4EBP1 (eukaryotic translation initiation factor 4E binding protein 1)
- DLX4 (distal-less homeobox 4)
- FOLH1 (folate hydrolase 1)
- PLEKHH3 (pleckstrin homology, MyTH4 and FERM domain containing H3)
- PSD4 (pleckstrin and Sec7 domain containing 4)
- TAPBPL (TAP binding protein like)
- DCAKD (dephospho-CoA kinase domain containing)
- ME2 (malic enzyme 2)
- ARFIP1 (ARF interacting protein 1)
- LAGE3 (L antigen family member 3)
- ARHGDIB (Rho GDP dissociation inhibitor beta)
- BCL6 (BCL6 transcription repressor)
- DPF2 (double PHD fingers 2)
- INO80B (INO80 complex subunit B)
- GUCY1A2 (guanylate cyclase 1 soluble subunit alpha 2)
- BCKDHB (branched chain keto acid dehydrogenase E1 subunit beta)
- PSME2 (proteasome activator subunit 2)
- PAFAH1B3 (platelet activating factor acetylhydrolase 1b catalytic subunit 3)
- KCNQ2 (potassium voltage-gated channel subfamily Q member 2)
- ALOX12B (arachidonate 12-lipoxygenase, 12R type)
- RREB1 (ras responsive element binding protein 1)
- NRIP3 (nuclear receptor interacting protein 3)
- PTMA (prothymosin alpha)
- REEP4 (receptor accessory protein 4)

Gene set: CPC013 MCF7 24H-np-006304-10.0
